BRD-K64642496_-666_SKMEL28_6.0_h_40.0_um
Homo sapiens, Harmonizome dataset LINCS L1000 CMAP Signatures of Differentially Expressed Genes for Small Molecules

Set type: small molecule perturbation
Association: gene-small molecule associations by differential expression of gene following small molecule perturbation
Measurement: gene expression by L1000 assay

Increased expression (119):
DKK3, KRT15, STK38L, CASP1, ROBO1, MPZL2, MTMR11, PRSS16, TENT4A, SLC14A1, PCSK1, CD40, IRF6, SPON1, CTNND1, SELENBP1, FBXL5, VSNL1, FHOD3, SFRP4, STEAP1, POSTN, ZNF331, NT5DC2, ST6GALNAC5,
CD9, DOK5, CDC50B, STON1, RGS5, KRT19, NIT1, ACKR3, SPARCL1, MSLN, SERINC5, CFD, MXRA5, STS, ASNS, NR4A2, KRT13, NIBAN1, RAB21, SIK1, TRIM29, ENC1, XIST, MMP2, MAN1A1,
RTN1, CPE, CASP10, ARG2, REG1A, CLCA4, MME, TBX3, EHF, STC1, HBB, LTBP1, TSPAN12, RARRES2, FHL1, LPAR6, FGFR3, 1060P11.3, CD44, ID4, PTPRF, FILIP1L, TRIB3, TMEM35A, IL1R1,
FRY, CCND2, RGS16, GULP1, ISYNA1, PCP4, HLA-DQA1, PEA15, CXADR, RTN2, JCHAIN, LCN2, PCK2, TPD52L1, ZHX2, INA, CA1, MSMB, MAN2A1, CLCA1, SPON2, GREM1, TMEM158, ADAM10, AHSP,
RGCC, OLFM4, H2BC21, TNFRSF21, AQP1, JAG1, PTGS1, PPOX, MEIS2, C3, PLN, NUAK1, TCEAL2, CD74, VAMP1, BMP4, SULF1, ACP3, CAST

Decreased expression (73):
- ACOT9 (acyl-CoA thioesterase 9)
- AKAP7 (A-kinase anchoring protein 7)
- APOD (apolipoprotein D)
- ARFIP2 (ARF interacting protein 2)
- BIN1 (bridging integrator 1)
- BST2 (bone marrow stromal cell antigen 2)
- CBR3 (carbonyl reductase 3)
- CD59 (CD59 molecule (CD59 blood group))
- CDC25A (cell division cycle 25A)
- CXCL14 (C-X-C motif chemokine ligand 14)
- CYTL1 (cytokine like 1)
- DAG1 (dystroglycan 1)
- DDX3Y (DEAD-box helicase 3 Y-linked)
- DKK1 (dickkopf Wnt signaling pathway inhibitor 1)
- EBP (EBP cholestenol delta-isomerase)
- ECI2 (enoyl-CoA delta isomerase 2)
- FABP5 (fatty acid binding protein 5)
- FOLR1 (folate receptor alpha)
- GALNT2 (polypeptide N-acetylgalactosaminyltransferase 2)
- GAS1 (growth arrest specific 1)
- GSTP1 (glutathione S-transferase pi 1)
- HOXC6 (homeobox C6)
- IFI6 (interferon alpha inducible protein 6)
- IFIT1 (interferon induced protein with tetratricopeptide repeats 1)
- JPT1 (Jupiter microtubule associated homolog 1)
- KRT10 (keratin 10)
- LGALS3BP (galectin 3 binding protein)
- MAN2B1 (mannosidase alpha class 2B member 1)
- MIA (MIA SH3 domain containing)
- MRPS16 (mitochondrial ribosomal protein S16)
- MXRA7 (matrix remodeling associated 7)
- NDUFB11 (NADH:ubiquinone oxidoreductase subunit B11)
- NFIB (nuclear factor I B)
- NPC2 (NPC intracellular cholesterol transporter 2)
- NUP62 (nucleoporin 62)
- PAFAH1B3 (platelet activating factor acetylhydrolase 1b catalytic subunit 3)
- PEBP1 (phosphatidylethanolamine binding protein 1)
- PHB1 (prohibitin 1)
- PIK3R3 (phosphoinositide-3-kinase regulatory subunit 3)
- PLA1A (phospholipase A1 member A)
- PLIN3 (perilipin 3)
- PLK1 (polo like kinase 1)
- PRDX4 (peroxiredoxin 4)
- PRMT1 (protein arginine methyltransferase 1)
- PSMA7 (proteasome 20S subunit alpha 7)
- PXMP2 (peroxisomal membrane protein 2)
- QDPR (quinoid dihydropteridine reductase)
- RABAC1 (Rab acceptor 1)
- RPL36 (ribosomal protein L36)
- RPN2 (ribophorin II)
- RPS11 (ribosomal protein S11)
- RPS26 (ribosomal protein S26)
- RPS27L (ribosomal protein S27 like)
- RUVBL2 (RuvB like AAA ATPase 2)
- S100B (S100 calcium binding protein B)
- SEC61A1 (SEC61 translocon subunit alpha 1)
- SLC1A1 (solute carrier family 1 member 1)
- SLIRP (SRA stem-loop interacting RNA binding protein)
- SNX10 (sorting nexin 10)
- SPINK2 (serine peptidase inhibitor Kazal type 2)
- SRPX (sushi repeat containing protein X-linked)
- STOM (stomatin)
- TCN1 (transcobalamin 1)
- TFAP2B (transcription factor AP-2 beta)
- TIMM13 (translocase of inner mitochondrial membrane 13)
- TM4SF1 (transmembrane 4 L six family member 1)
- TMED3 (transmembrane p24 trafficking protein 3)
- TNFRSF10B (TNF receptor superfamily member 10b)
- TRIM28 (tripartite motif containing 28)
- TSPAN3 (tetraspanin 3)
- TUBB2A (tubulin beta 2A class IIa)
- TUBB2B (tubulin beta 2B class IIb)
- UBE2S (ubiquitin conjugating enzyme E2 S)
